# CYCS

Organism: Homo sapiens
Source: Harmonizome dataset LINCS L1000 CMAP CRISPR Knockout Consensus Signatures
Set type: gene perturbation
Association: gene-gene associations by differential expression of gene A following perturbation of gene B
Measurement: gene expression by L1000 assay

cytochrome c, somatic. This gene encodes a small heme protein that functions as a central component of the electron transport chain in mitochondria. The encoded protein associates with the inner membrane of the mitochondrion where it accepts electrons from cytochrome b and transfers them to the cytochrome oxidase complex. This protein is also involved in initiation of apoptosis. Mutations in this gene are associated with autosomal dominant nonsyndromic thrombocytopenia. Numerous processed pseudogenes of this gene are found throughout the human genome.[provided by RefSeq, Jul 2010] (NCBI Entrez Gene Database, 54205)

Increased expression (248):
ADGRF5, RNASE1, SPRED2, CCL19, PLAAT4, CXCL9, DEGS1, TSPAN7, PLAT, TBC1D9, RARRES2, SPARCL1, CASP10, CP, CHIC2, MAOA, TPSAB1, CXCL10, CAV1, FCGR2B, UAP1, CNN3, G0S2, BMI1, CXCL14,
CXCL13, SPRY1, CD320, NVL, CLEC2B, MMP1, BCHE, SNAI2, CILP, IGF1, TMSB15A, ST6GAL1, PRDX4, EMP3, ARHGAP29, ELOVL5, C1QB, TDO2, PLPP1, CLGN, IFI27, ALDH1A2, COMP, THY1, RESF1,
SELENOP, CDC42EP3, PELO, LSM5, TMEM106C, RAMP1, PLA1A, GIMAP6, BST2, IFI6, CXCL11, MCOLN1, ZNF423, LPAR6, EVI2A, ASPN, PTGS2, KCTD12, DPYSL2, METRN, TRIB2, RBBP8, ADGRG2, HLA-DQA1, VWF,
GNAI1, DCK, CLIC2, CFB, FKBP1B, C7, KLHDC2, C1QA, AEBP1, ZBTB18, TGFB3, CCND2, SAMSN1, SMYD3, CLEC3B, JCHAIN, CKS1B, DPT, IDO1, PDGFRL, ADGRL4, DCLK1, WT1, NFATC3, C1D,
GUCY1B1, CRY1, CCL13, GZMA, ADIRF, COL14A1, STK17A, MMP9, XCL1, RAPSN, CD93, GPX3, ZWINT, PLS3, DCN, CD99, EPHX1, SFRP4, BAMBI, VRK1, RAB38, TEX30, HMGB3, TIMP3, TMEM14B,
RNF19B, S100A4, MXRA5, SLIT2, RACGAP1, ANXA4, ESR1, FRZB, CHN2, RGS5, FBLN1, NUSAP1, FAM3C, FUCA1, ACKR1, S100A8, SLC30A1, HTRA1, CHN1, GNG10, AKR1B1, PLVAP, MFHAS1, RPA3, SEMA3F,
CCNG2, TMEM106B, CD209, AKR7A2, PTK2B, RCHY1, GAS6, HAUS3, IGFBP1, MAFB, PPA2, TSPAN13, MS4A4A, HMGB2, KDM6A, RBX1, FGL2, PLAAT3, CCL4, CPB1, MCAM, MRPL12, TENT5C, ACAT1, GRB14,
CCL5, SNRK, S100A9, NUTF2, SLC20A1, FCGR3B, RSAD2, CNIH4, IFI44L, CBX1, MAD2L1, CDH5, IFIT1, THAP12, TYROBP, MYO1B, MYCN, RCAN2, BGN, CEL, IFT25, METTL5, REC8, GIMAP4, NXN,
WFDC2, PFDN4, PLN, FSTL1, ATF1, AKR1C3, ITM2B, DPM3, CDCA4, CYP1B1, ITGA4, CFH, TNFSF13B, MDK, IARS2, CTSK, C2, CMAHP, CFI, TMEM126B, KAT2B, RP2, MECOM, KDR, SETBP1,
CYP4B1, CD69, CCL21, MB, STK26, GADD45A, SUN1, AGTR1, ACSL4, HOXB2, CALD1, CCL20, TNFAIP8, AZF1, SGMS1, NUDT15, CCNA2, SLAMF7, FBXO5, MS4A6A, APOBEC3G, ICAM2, ATP5ME

Decreased expression (250):
IKBKE, NEBL, S100P, SPRR3, SIRT3, GABRP, MAP7, DHRS2, CLIC3, SLC12A2, PADI2, PRKCA, PI3, DLK1, CLTB, MYBPC1, WASHC4, MBOAT7, CEACAM5, WNT5A, S100A7, ADGRE5, RAB11FIP1, CA2, MME,
EIF5A, SNCA, TNNC1, AQP3, CEMIP, SERPINA3, COG7, LYPD3, KRT13, PPARG, MT2A, NCOA3, PRPF4, SPRR1A, SERPINB5, TFF1, ADGRE1, TLE4, ABLIM1, SOX9, CLDN10, BHLHE41, ADM, KRT16, LY6D,
F3, MMP7, SPRR2B, MT1F, MVP, DDX21, S100A10, RELB, SIK1, KANK1, RASSF2, MAL, PLIN3, TMPRSS11E, NTRK2, TPD52L1, ST14, FOSB, EEIG1, KCNN4, TYRP1, OXTR, MT1HL1, ZYX, LCP1,
ETHE1, ELF3, ATP9A, MAP3K5, SRC, TFRC, MT1H, NPR3, MT1X, NPAS2, HBD, FXYD3, CALML5, BMP7, LRRN3, ELF5, MYH7B, TNFAIP3, KLK6, WIPI1, FMO2, PER1, CREB3L1, PDZK1IP1, ZNF185,
PLAUR, AUTS2, TRIM29, KRT6B, DSG3, VIPR1, RPS6KA1, KRT23, MGLL, MYBL2, COL9A3, SLC2A5, HMGCS2, PARN, KCNJ16, DHRS3, ALDH5A1, RHOBTB3, TRAF3IP2, PPP1R15A, TMPRSS11D, TPM2, BTF3P11, DIO2, BAX,
KLK13, FABP7, PSG5, BSPRY, IFRD2, CTSE, PLCB4, ALCAM, KLK10, KLK12, ZMAT3, DUOX2, SPRR1B, SNHG14, TARBP1, PITX1, TESC, MAFF, PDE8B, TRIP6, AKR1B10, USH1C, DLST, CNN2, OPTN,
KRT5, AGT, KLF9, SEMA5A, DSG1, FOXG1, CACNA1A, MSMB, RRAGD, GUCY2C, PRMT1, POLDIP2, SERPINA1, PDE4B, AREG, DSC2, TAGLN2, KLF6, CYB5R2, DNAJB2, CADM1, MOXD1, GNAS, SPINK5, GLIPR1,
SMAD3, ANXA11, EIF5B, BEX3, NOD2, ISG20, RNASET2, CX3CL1, GPRC5A, PPP2R3A, ASCL1, ACAA1, XYLT1, FXYD5, MAPKAPK2, KLF4, P3H2, SFTPA2, IRS2, GM2A, RABAC1, PAX6, COX5A, RPS6KA2, FHL1,
DNAJA3, EPS8L1, SLC24A3, ODAM, PSCA, PYGB, SERPINB1, PLIN2, KIF1C, MPO, MGAT4B, RHCG, BBOX1, RUBCNL, PITX3, DEFB4A, AP1S1, RBM34, JMJD6, WIF1, HSPB7, SLPI, ZNF750, TNIP1, BCAS1,
KRT6A, ROBO1, TWF2, CYP27A1, GOLGA3, SOX10, CALB1, VDAC2, PIM1, SEC61A1, GSTT1, GYS1, BLNK, RASAL1, HAL, U2AF1, SLC6A14, TMED9, TARP, CXCL2, BAALC, ALDH7A1, MKNK2, TCTA, MYL1

Link: https://ncbi.nlm.nih.gov/gene/54205
